Organism: Homo sapiens
Source: Harmonizome dataset LINCS L1000 CMAP Chemical Perturbation Consensus Signatures
Set type: small molecule perturbation
Association: gene-small molecule associations by differential expression of gene following small molecule perturbation
Measurement: gene expression by L1000 assay

Increased expression (230):
RPS3A RPS27A RPS15A RPS21 CBFA2T3 MMP12 RPS14 C11orf21 MADCAM1 TOP2A PHYHIP KLF4 RPL22 SPON2 PLCH2 A4GALT DTYMK MEOX1 ATP7B PDE9A ABHD11 SLC25A11 FKBP1B PRKAR2B RHOB
RPS15 ZMYND10 RARRES2 RPS13 OGDHL CLDN3 HBQ1 TUBA8 ARF5 STK25 SPEF1 RENBP NFE2 KDM5D SLC25A30 LYRM9 PPP1R7 FMO1 ATOX1 USP14 NSG1 GRM4 PAX2 CAMK1 CR1
ISLR TFAM DYNLRB1 H6PD RPS6 TEX264 PLCB1 ACKR3 TMEM176B FAM149B1 DSPP EBNA1BP2 FAT2 MYCL DHRS7B CHST12 FTL TNFRSF14 MMP1 KYAT3 PSTPIP1 USP20 PDCD6 CCN4 AASDHPPT
CCN3 TMEM176A SLC16A8 DNM3 HP MIR124-1HG ZNHIT1 P3H1 PLCB2 TNFSF4 UROD RGS9 RRAS FAT4 KCNIP2 SCAND1 MICU2 EGFL6 BABAM1 ADRA2C APOBEC3F JHY IL7 AKR1C3 THAP4
SDC1 UROS PLGRKT SOHLH2 BTN2A3P CD1C KCNA10 CLDN9 CXCL3 MTF2 PMAIP1 FRAS1 TUBA1A PCSK1N AGAP2 LSM7 TRPV2 ATN1 AKR1B10 ADGRG3 KDELR1 TYMS CCNB2 MORN1 NRIP2
HBBP1 VRTN TPPP HPS1 RNF144A CYP4F2 CYTH3 MRPS31 ELP4 EPHA1 ARHGAP4 RGS14 SFRP4 ABCA2 PARD6A ARL6IP5 TWF2 INO80B GRM1 MCOLN3 ADH5 ING4 SLFN12 TMEM121 TRAPPC6A
CYP2W1 GEMIN7 PENK SYT1 POFUT1 RNF126P1 ST20 WNT2 HNF4A DRC11 RAB32 GUCY1B1 HTRA2 NPY5R STAP2 EN2 YBX2 FGF9 SMARCD2 BCL2L10 ZNF768 MMP9 SERTAD3 YIF1A RHAG
NDUFB11 MUC4 TJP3 MRPS15 HS1BP3 ERMP1 LSM4 GMCL1 DNPEP PPIC C1orf174 RBM3 RSRC1 MAFB TSNAXIP1 NUDT18 CLDN4 CASP5 SLC44A4 NFKBIA AKR1C2 KRAS NDUFA10 GJA8 CSF1R
COMMD8 FGGY AMPH GPR137 COL18A1 GABRD PDYN CPPED1 RHOC ATP2B3 BOLA1 NHEJ1 WDR13 KRCC1 MFF ASRGL1 CHPF ADGRE3 LDAH RNLS XPNPEP2 YTHDF2 CDHR2 S1PR4 CYTH4
ATF5 CIRBP RNF208 SLC24A3 MYOD1

Decreased expression (441):
DNASE2B, OLR1, GPR75, XRCC6, LRAT, NIN, ADAMTS20, LPAR2, FCGR1A, RPL41, RPL23A, HMBOX1, C22orf46P, AGFG2, ARHGEF26, HBE1, IQGAP1, MAU2, MYO7B, RPS18, CDY1, LPAR4, MBTPS1, RPL37A, CFL1,
MOBP, CNGA3, AFAP1, ZNF674, DHFRP3, B3GALT1, TAS2R16, SLC16A2, BTNL2, ZNF682, CRTC3, MYH15, YBX1, UFC1, GRK4, KCNIP1, ZNF471, ZNF214, ESRRG, ZNF81, GLRA3, TNFSF15, MTMR7, STAMBPL1, GGA2,
NME1, HEXA-AS1, PDE6H, AZGP1P1, ZNF407, TBR1, DKC1, PLS3, HNRNPA2B1, PRKN, RPS23, SMG7-AS1, PLA2G1B, SMR3A, CTPS1, MAGIX, MYO9A, KTN1, CYP2C19, SMIM2, SLC26A4, PTPN11, SEC14L1P1, LUC7L3, CACNA1C,
ZNF331, EPRS1, SYCE1L, JAKMIP2, CRCP, PDC, BPESC1, MS4A2, NONO, HCRTR1, YME1L1, HTN3, HNRNPA3P1, GNMT, GALR1, PURG, USH2A, BTAF1, MORC1, CLCA3P, KCNV2, CRYBA1, RARS2, HTN1, RPN2,
LIMCH1, AGBL3, FAM131B, TNFAIP1, MAP3K7CL, TAS2R7, SGCG, PTH, ZNF204P, GOT2, ACOXL, IMPG1, BCLAF1, RNF17, ADCY10, ALDH7A1, MOG, TAS2R8, B3GAT1, KNL1, IFNA8, OR7A10, QPCTL, DLX4, ZXDB,
ZNF480, HMGN5, PLSCR2, MTRF1L, FAM168A, SNX29P2, CYLC2, SEMG1, SSTR2, OR10H2, RPS24, CPA1, OR2B2, PPBPP2, MAGEA4, CRYBA2, CRISP2, CMKLR2, ZBED4, RPS10, PDE6C, RBM39, RPL32, SLC22A3, MYH4,
SMR3B, PDE12, POLR3E, KCNMA1, CYP4B1, ACSL6, RAD21L1, PDIA6, RCAN3, OR10J1, ZNF675, ITGB1BP2, MORF4L2, IFNA2, ZNF208, TADA2A, APC, NPHP1, GNAT3, EEF1A1, HSD17B4, PAPOLB, MGAT4C, TULP2, SNHG3,
RPL27A, CYFIP1, ZNF613, SCRN3, TMEM147-AS1, OTUD4, CLSTN2, RIC3, FZD3, POGK, NACA, LINC00574, DDX46, ATG10, JPT2, SEMA3E, TNNI3K, HERC2P3, JOSD1, DGKE, ASIC3, OR3A1, ATP1B4, IL11, GABRR1,
MCF2L2, NR2C2, P2RY1, TNP2, NPAS3, TUG1, BTBD18, RAPGEF2, MSN, TRIM36, ZNF573, SPACA1, ANKH, LRRC2, SYNE2, RFPL1, USP7, HAPLN1, CCDC82, SEC63, ZDHHC8BP, CHML, HSD17B6, RPL7A, VENTXP1,
SPICE1, LRTM1, TAF7L, MUSK, RPE65, ATXN3L, ATAD5, VEGFA, MLH1, CRYBG2, ACACA, SPAG9, CNGB1, ACADSB, XIAP, CWC25, ART3, FAT1, RND2, DRD3, GRIA1, MACF1, RPL21, C1orf116, UPF2,
BRINP3, FEZF2, DDX5, PGGHG, PRRC2C, TSPAN2, MUC7, DST, SBNO1, CYP3A43, PRPF3, DESI1, ZNF80, EEF1AKMT3, ASCL2, SMC1A, ZSCAN32, IFNA21, EIF2S2, NTNG1, PTPRK, KRT38, RFPL1S, YTHDC2, GRIK1,
RPL19, MAML3, F8, EN1, GADD45A, NFATC2IP, KIAA0408, POU2F3, DMC1, CNGA1, CALCOCO2, ADAR, FAM135A, UBR2, SUV39H2, ZNF254, AKAP6, WNT10B, PABPC3, GCM2, PHOX2A, MAN2A1, DCAF13, CMA1, AQP3,
SPO11, CPEB3, VHL, CST5, ADAM2, H2BC5, KLHL4, GPC5, THAP9, GABRG3, CNPY3, DDX17, PDCD4, DIRAS3, ATAT1, DENND1B, CHM, SLC30A4, CHST3, ZFP2, OR2F2, SMIM14, INSRR, TRPC5, SLC6A1,
MLNR, A4GNT, PRDX1, LPAL2, SEC23B, PBOV1, TPTE, SLC12A2, ZNF235, PCDHB1, CDK5RAP3, PITPNB, TMEM255A, POPDC2, CHRM3, EIF3E, MMP16, NSUN6, COLGALT2, AMELX, SGMS1, HDGF, CBLL1, FKRP, PPME1,
ZFP69B, ZNF10, PHF14, PTGES3, ZNF440, CST2, ME1, UTP18, UBE3C, DMD, RPL10, SNX13, KRT32, CEP97, LRP1B, NR4A2, TAS2R3, KLF8, MELTF, FAM234B, TRAPPC11, GOSR2, EPB41L5, DAP3, DDX27,
CDH13, OPN1SW, NEUROD2, GTF2H2B, SCTR, R3HCC1L, NUCB2, CYB5R2, IKZF3, AICDA, DDX21, ATP13A1, EIF5B, ZNF177, CYP39A1, LRRC31, EMSY, METTL3, ITIH4, TPR, LPO, SRP14, OR6A2, ZNF112, PRP4K,
CDCP1, ZNF571, ARHGEF12, HOXA2, RASA1, CD4, KRTAP1-3, ZFX, CCL23, CADPS, GLS2, HAUS6, GRIK3, NACA2, OR2J2, SLC14A1, DCLK2, UQCRB, SOAT1, SLC1A1, SLC4A10, PPP2R2B, FGF12, NUCLEOLIN, HRH4,
GRB14, UBA52, MTNAP1, RTN4, ZNF223, LHCGR, ATF4, ATP1A2, SCUBE3, OR11A1, ZNF492, SLC25A31, HSD3B1, MTREX, SPATA31F2P, HSP90B1

Gene list: BRD-K25127909
